Gene list: CRCGN013_HEPG2_24H:A07
Species: Homo sapiens
Database: Harmonizome dataset Carcinogenome Chemical Perturbation Carcinogenicity Signatures
Description: n-(9-oxo-9h-fluoren-2-yl)acetamide 20.23 um perturbation at 24 h in HEPG2 (Carcinogenome)
Set type: small molecule perturbation
Association: gene-small molecule perturbation associations by differential expression of gene following small molecule perturbation
Measurement: gene expression by L1000 assay

Increased expression (144):
- HMOX1 (heme oxygenase 1)
- CNPY3 (canopy FGF signaling regulator 3)
- TXNRD1 (thioredoxin reductase 1)
- ABHD4 (abhydrolase domain containing 4, N-acyl phospholipase B)
- LRP10 (LDL receptor related protein 10)
- CDPF1 (cysteine rich DPF motif domain containing 1)
- SQOR (sulfide quinone oxidoreductase)
- H2BC12 (H2B clustered histone 12)
- FOSL1 (FOS like 1, AP-1 transcription factor subunit)
- SNAP25 (synaptosome associated protein 25)
- LCN2 (lipocalin 2)
- SQSTM1 (sequestosome 1)
- CBR1 (carbonyl reductase 1)
- TIMP2 (TIMP metallopeptidase inhibitor 2)
- CTSL (cathepsin L)
- ALAS1 (5'-aminolevulinate synthase 1)
- MVP (major vault protein)
- KIFBP (kinesin family binding protein)
- RRS1 (regulator of ribosome synthesis 1)
- CHMP6 (charged multivesicular body protein 6)
- BZW2 (basic leucine zipper and W2 domains 2)
- SRC (SRC proto-oncogene, non-receptor tyrosine kinase)
- MLLT11 (MLLT11 transcription factor 7 cofactor)
- INPP1 (inositol polyphosphate-1-phosphatase)
- ABCB6 (ATP binding cassette subfamily B member 6 (LAN blood group))
- ADRB2 (adrenoceptor beta 2)
- RPP38 (ribonuclease P/MRP subunit p38)
- STX1A (syntaxin 1A)
- PRKCD (protein kinase C delta)
- INPP4B (inositol polyphosphate-4-phosphatase type II B)
- MAP3K4 (mitogen-activated protein kinase kinase kinase 4)
- MYC (MYC proto-oncogene, bHLH transcription factor)
- PRKCQ (protein kinase C theta)
- UGDH (UDP-glucose 6-dehydrogenase)
- ETS1 (ETS proto-oncogene 1, transcription factor)
- POLD4 (DNA polymerase delta 4, accessory subunit)
- KEAP1 (kelch like ECH associated protein 1)
- DNAJB2 (DnaJ heat shock protein family (Hsp40) member B2)
- EGR1 (early growth response 1)
- RPL39L (ribosomal protein L39 like)
- BYSL (bystin like)
- IKZF1 (IKAROS family zinc finger 1)
- RRAGA (Ras related GTP binding A)
- ECD (ecdysoneless cell cycle regulator)
- ABL1 (ABL proto-oncogene 1, non-receptor tyrosine kinase)
- GLRX (glutaredoxin)
- CD48 (CD48 molecule)
- GCLM (glutamate-cysteine ligase modifier subunit)
- H2AC6 (H2A clustered histone 6)
- CCDC87 (coiled-coil domain containing 87)
- ADAM10 (ADAM metallopeptidase domain 10)
- DNTTIP2 (deoxynucleotidyltransferase terminal interacting protein 2)
- FASTKD5 (FASTK mitochondrial RNA regulator 5)
- TICAM1 (TIR domain containing adaptor molecule 1)
- GPC1 (glypican 1)
- SMAD3 (SMAD family member 3)
- NUDT9 (nudix hydrolase 9)
- GLI2 (GLI family zinc finger 2)
- H2BC9 (H2B clustered histone 9)
- KLHL21 (kelch like family member 21)
- ABHD6 (abhydrolase domain containing 6, acylglycerol lipase)
- BLCAP (BLCAP apoptosis inducing factor)
- ZFP36 (ZFP36 zinc finger CCCH-type)
- MINDY1 (MINDY lysine 48 deubiquitinase 1)
- IL4R (interleukin 4 receptor)
- SFTPB (surfactant protein B)
- ATP6V1D (ATPase H+ transporting V1 subunit D)
- ST3GAL5 (ST3 beta-galactoside alpha-2,3-sialyltransferase 5)
- YIPF3 (Yip1 domain family member 3)
- BAG2 (BAG cochaperone 2)
- FBXO7 (F-box protein 7)
- SSBP2 (single stranded DNA binding protein 2)
- CTTN (cortactin)
- MRPS2 (mitochondrial ribosomal protein S2)
- CDC45 (cell division cycle 45)
- CBR3 (carbonyl reductase 3)
- TBCC (tubulin folding cofactor C)
- DGKG (diacylglycerol kinase gamma)
- DOLK (dolichol kinase)
- BLVRA (biliverdin reductase A)
- FPGS (folylpolyglutamate synthase)
- RALB (RAS like proto-oncogene B)
- GCLC (glutamate-cysteine ligase catalytic subunit)
- ELL2 (elongation factor for RNA polymerase II 2)
- TIPARP (TCDD inducible poly(ADP-ribose) polymerase)
- GATA3 (GATA binding protein 3)
- HABP4 (hyaluronan binding protein 4)
- DNM1L (dynamin 1L)
- F2RL2 (coagulation factor II thrombin receptor like 2)
- TREM2 (triggering receptor expressed on myeloid cells 2)
- CLK3 (CDC like kinase 3)
- TMEM50A (transmembrane protein 50A)
- CCDC86 (coiled-coil domain containing 86)
- GSTZ1 (glutathione S-transferase zeta 1)
- STIMATE (STIM activating enhancer)
- SHC1 (SHC adaptor protein 1)
- CDK5RAP2 (CDK5 regulatory subunit associated protein 2)
- C1QL1 (complement C1q like 1)
- NABP1 (nucleic acid binding protein 1)
- TUBB6 (tubulin beta 6 class V)
- GMPR (guanosine monophosphate reductase)
- MCOLN1 (mucolipin TRP cation channel 1)
- MC3R (melanocortin 3 receptor)
- CDK6 (cyclin dependent kinase 6)
- YAP1 (Yes1 associated transcriptional regulator)
- RRP12 (ribosomal RNA processing 12 homolog)
- CHERP (calcium homeostasis endoplasmic reticulum protein)
- RCVRN (recoverin)
- H1-2 (H1.2 linker histone, cluster member)
- CUL1 (cullin 1)
- SDF2 (stromal cell derived factor 2)
- CASS4 (Cas scaffold protein family member 4)
- OVOL3 (ovo like zinc finger 3)
- EZH2 (enhancer of zeste 2 polycomb repressive complex 2 subunit)
- TEC (tec protein tyrosine kinase)
- PACSIN3 (protein kinase C and casein kinase substrate in neurons 3)
- PTPN6 (protein tyrosine phosphatase non-receptor type 6)
- SEZ6L (seizure related 6 homolog like)
- SLC9A3 (solute carrier family 9 member A3)
- TRIB1 (tribbles pseudokinase 1)
- DRAP1 (DR1 associated protein 1)
- CLDN11 (claudin 11)
- TALDO1 (transaldolase 1)
- NR0B1 (nuclear receptor subfamily 0 group B member 1)
- GARRE1 (granule associated Rac and RHOG effector 1)
- CD151 (CD151 molecule (Raph blood group))
- FAAP20 (FA core complex associated protein 20)
- TXK (TXK tyrosine kinase)
- ADGRE5 (adhesion G protein-coupled receptor E5)
- B4GALT3 (beta-1,4-galactosyltransferase 3)
- KDM3A (lysine demethylase 3A)
- STAM (signal transducing adaptor molecule)
- RAB27B (RAB27B, member RAS oncogene family)
- MMP1 (matrix metallopeptidase 1)
- VPS37B (VPS37B subunit of ESCRT-I)
- IFNB1 (interferon beta 1)
- SACM1L (SAC1 like phosphatidylinositide phosphatase)
- GPATCH3 (G-patch domain containing 3)
- OR1D4 (olfactory receptor family 1 subfamily D member 4)
- ABCC4 (ATP binding cassette subfamily C member 4 (PEL blood group))
- CTSF (cathepsin F)
- AP4E1 (adaptor related protein complex 4 subunit epsilon 1)
- PACC1 (proton activated chloride channel 1)
- COL4A1 (collagen type IV alpha 1 chain)

Decreased expression (115):
- UBE2C (ubiquitin conjugating enzyme E2 C)
- PECR (peroxisomal trans-2-enoyl-CoA reductase)
- LDHD (lactate dehydrogenase D)
- CDKN1B (cyclin dependent kinase inhibitor 1B)
- PLK1 (polo like kinase 1)
- C5 (complement C5)
- FDFT1 (farnesyl-diphosphate farnesyltransferase 1)
- ST6GALNAC2 (ST6 N-acetylgalactosaminide alpha-2,6-sialyltransferase 2)
- AKR7A2 (aldo-keto reductase family 7 member A2)
- MYBL2 (MYB proto-oncogene like 2)
- ISOC1 (isochorismatase domain containing 1)
- AURKB (aurora kinase B)
- NUP93 (nucleoporin 93)
- TOP2A (DNA topoisomerase II alpha)
- FGFR4 (fibroblast growth factor receptor 4)
- IARS2 (isoleucyl-tRNA synthetase 2, mitochondrial)
- HAT1 (histone acetyltransferase 1)
- HMGA2 (high mobility group AT-hook 2)
- CDK1 (cyclin dependent kinase 1)
- DDB2 (damage specific DNA binding protein 2)
- NFKBIA (NFKB inhibitor alpha)
- HMGCR (3-hydroxy-3-methylglutaryl-CoA reductase)
- DECR1 (2,4-dienoyl-CoA reductase 1)
- MELK (maternal embryonic leucine zipper kinase)
- PLEKHJ1 (pleckstrin homology domain containing J1)
- PSRC1 (proline and serine rich coiled-coil 1)
- TCTN1 (tectonic family member 1)
- HMGCS1 (3-hydroxy-3-methylglutaryl-CoA synthase 1)
- PSME1 (proteasome activator subunit 1)
- SOAT2 (sterol O-acyltransferase 2)
- IMPACT (impact RWD domain protein)
- OXA1L (OXA1L mitochondrial inner membrane insertase)
- ZW10 (zw10 kinetochore protein)
- SLC7A5 (solute carrier family 7 member 5)
- CCNA2 (cyclin A2)
- PYCR1 (pyrroline-5-carboxylate reductase 1)
- CDC20 (cell division cycle 20)
- ZMIZ1 (zinc finger MIZ-type containing 1)
- HERPUD1 (homocysteine inducible ER protein with ubiquitin like domain 1)
- CCP110 (centriolar coiled-coil protein 110)
- PROS1 (protein S)
- NUP85 (nucleoporin 85)
- HADH (hydroxyacyl-CoA dehydrogenase)
- GDPD5 (glycerophosphodiester phosphodiesterase domain containing 5)
- B4GAT1 (beta-1,4-glucuronyltransferase 1)
- YKT6 (YKT6 vesicular SNARE protein)
- ITGAE (integrin subunit alpha E)
- RPS5 (ribosomal protein S5)
- RFC2 (replication factor C subunit 2)
- TMEM97 (transmembrane protein 97)
- C2CD5 (C2 calcium dependent domain containing 5)
- GAA (alpha glucosidase)
- TLE1 (TLE family member 1, transcriptional corepressor)
- GNAS (GNAS complex locus)
- GID8 (GID complex subunit 8 homolog)
- USP22 (ubiquitin specific peptidase 22)
- ASF1B (anti-silencing function 1B histone chaperone)
- ANKRD46 (ankyrin repeat domain 46)
- LRIG1 (leucine rich repeats and immunoglobulin like domains 1)
- PCCB (propionyl-CoA carboxylase subunit beta)
- CHEK2 (checkpoint kinase 2)
- CEBPD (CCAAT enhancer binding protein delta)
- NT5DC2 (5'-nucleotidase domain containing 2)
- HTRA1 (HtrA serine peptidase 1)
- ENOPH1 (enolase-phosphatase 1)
- CETN3 (centrin 3)
- VAT1 (vesicle amine transport 1)
- S100A4 (S100 calcium binding protein A4)
- SLC5A6 (solute carrier family 5 member 6)
- CRIPTO3 (cripto, EGF-CFC family member 3)
- KIF14 (kinesin family member 14)
- CDCA8 (cell division cycle associated 8)
- NR2F6 (nuclear receptor subfamily 2 group F member 6)
- NIPSNAP1 (nipsnap homolog 1)
- ERI2 (ERI1 exoribonuclease family member 2)
- DSCC1 (DNA replication and sister chromatid cohesion 1)
- POLR2I (RNA polymerase II subunit I)
- YTHDF1 (YTH N6-methyladenosine RNA binding protein F1)
- NEK4 (NIMA related kinase 4)
- PRCP (prolylcarboxypeptidase)
- CAB39 (calcium binding protein 39)
- EIF5 (eukaryotic translation initiation factor 5)
- AKR7A3 (aldo-keto reductase family 7 member A3)
- KIF15 (kinesin family member 15)
- BIRC5 (baculoviral IAP repeat containing 5)
- NGRN (neugrin, neurite outgrowth associated)
- FABP1 (fatty acid binding protein 1)
- CETN2 (centrin 2)
- PGM1 (phosphoglucomutase 1)
- FANCG (FA complementation group G)
- LOC124907782 (dual specificity protein phosphatase 22)
- FBXL12 (F-box and leucine rich repeat protein 12)
- LSM6 (LSM6 homolog, U6 small nuclear RNA and mRNA degradation associated)
- AZIN1 (antizyme inhibitor 1)
- SUV39H1 (SUV39H1 histone lysine methyltransferase)
- PSMG1 (proteasome assembly chaperone 1)
- COG7 (component of oligomeric golgi complex 7)
- ARID3A (AT-rich interaction domain 3A)
- BUB1B (BUB1 mitotic checkpoint serine/threonine kinase B)
- DOCK4 (dedicator of cytokinesis 4)
- NUDCD3 (NudC domain containing 3)
- TFDP1 (transcription factor Dp-1)
- DNAAF5 (dynein axonemal assembly factor 5)
- DPYSL2 (dihydropyrimidinase like 2)
- CCNF (cyclin F)
- SESN1 (sestrin 1)
- NSDHL (NAD(P) dependent 3-beta-hydroxysteroid dehydrogenase NSDHL)
- USP1 (ubiquitin specific peptidase 1)
- NCAPG2 (non-SMC condensin II complex subunit G2)
- PCBD1 (pterin-4 alpha-carbinolamine dehydratase 1)
- TDP1 (tyrosyl-DNA phosphodiesterase 1)
- FOXM1 (forkhead box M1)
- GLOD4 (glyoxalase domain containing 4)
- TSPAN4 (tetraspanin 4)
- LSM5 (LSM5 homolog, U6 small nuclear RNA and mRNA degradation associated)
